Organism: Homo sapiens
Source: Harmonizome dataset LINCS L1000 CMAP CRISPR Knockout Consensus Signatures
Set type: gene perturbation
Association: gene-gene associations by differential expression of gene A following perturbation of gene B
Measurement: gene expression by L1000 assay

Increased expression (250):
CXCR4 DNMT3A AGR2 CEACAM6 IFI44L TFPI2 RPA3 CNN3 CXCL2 KRT19 ZDHHC6 TCIM SLC39A8 SRSF1 TOX3 RPL10 CEACAM5 CD52 IFI44 NRN1 MYB TFPI ADH1B CD200 RSAD2
SFTPA2 MMP7 PGD CHEK2 CXCL10 GUSBP3 SFTPB CDCA4 CENPX DCXR ALDH3A2 DMBT1 AKAP12 C4BPA CD69 SPINK2 AKR7A2 POLE2 DHDDS CCNE2 DEPP1 PON3 KRT8 CST6 SFTPC
DPYD SLC1A1 NEAT1 HMGB3 PSMB9 NNMT KRT18 C3 CEP57 FST TMEM14B CCNB1 ACOX2 BCL11A SYBU MREG CXCL11 RANBP1 SNX11 SLC34A2 SKP2 SERPINE2 GINS2 TUBB6 CHI3L1
AKR7A3 TMEM126B GALNT12 MCM6 MLPH TMC5 MTHFD1 SFTPD SLC6A14 MYH10 RBBP4 LPCAT1 TSPAN6 PSMB8 MALL LAMP3 PCK1 RMI1 NARF PSIP1 APOC1 EPAS1 PRIM1 IFI6 IDO1
RBM3 PLAAT4 GINS1 PLS1 RAD51AP1 HAUS4 ISG15 FASN OAS3 SRSF7 IFIT1 RGS1 FMO5 CXCL9 CXCL8 TRAF5 IFITM1 PSMA3 SERPINB9 BARD1 MLX PRKCB CDC45 ANOS1 TRMT5
EIF2AK2 INSIG1 ENO2 SELL UNG PXDN PRDX4 SLCO1B3 TMEM230 RRM2 GNG11 MCM2 FEN1 HOPX ADH5 RIGI CBX1 BACE2 DCK EDN3 EIF4G1 NUP160 CAPRIN1 IKBKE BST2
HPRT1 CETN2 SLC5A6 POLR3K C6 POLG2 HMGB2 COG5 RNF130 PSMA1 SCD CEACAM7 DERA MSH2 SPTSSA MCM5 ACTL6A PAPSS2 BPHL DNAAF5 LBR LAMA4 HP TMSB15A IRS2
THBS1 ENO1 CLCA1 FSD1 ADAR MCM3 INSM1 SPINK5 UQCRC2 ICA1 HCP5 LIMCH1 GNG4 APOC2 PRKD3 ASF1B EPCAM MDK OAS1 ARSL HEATR1 TSPAN13 SLC27A3 TXN SLC25A5
CDKN2C SMYD3 CCL8 GARS1 CKS1B IARS2 AMH NVL MYH11 CST1 CXADR LIN28A RMND1 SLC15A2 PLOD2 CHI3L2 NUDT1 COG7 SPEN CENPU PPFIBP1 KLHL23 CACNA2D2 DHFR TGM2
RNASEH2A APIP LMNB1 C1orf174 GOLM1 COL1A2 SLC27A5 MYO5C NANOG TIPIN LTA4H CFB RFC2 HMGN2 CPS1 BRCA1 ARPC5 CDK1 FBXW2 CD46 FANCL ITGB3BP NUP37 NUP205 TRIM14

Decreased expression (250):
SELENOP KRT14 CRYAB RELB AOC1 TM9SF3 RTN2 MAF G0S2 TGFA GRIA2 MAMLD1 ADAMTS5 MIR22HG CRISPLD2 MATN2 UCP2 KLK10 OLFML2A KLK11 BCL3 ZMAT3 GSDME CSRP2 DST
SMAD3 GPRC5B KCNJ15 PELI1 MYO5A MYOF ELOVL1 SNCA MAFB HSPA1A MAP1LC3B PLD3 CLTB CLCA2 TRIM29 E2F2 NDRG1 PLXDC1 COL18A1 AZGP1 SLC2A1 MICALL1 RCAN1 SOBP PPIF
TMEM176B C5AR1 PTHLH CTSD FOSL2 SERPINB5 OLFML2B PDCD4 KLHL41 MBL2 BCAT2 COL14A1 PRNP TRPS1 ANPEP BAMBI CD74 ENPEP NINJ1 RGS5 SLC31A2 KRT6A MMP10 RND3 DOCK9
RRBP1 SYNM PCBP4 SLC7A5 PUF60 CDKN1A DSG3 ITGB4 CLIP2 LMNA S100A12 PRRG1 PLVAP GPER1 HOMER3 MGAM COL5A2 MFAP5 FABP7 ITGAV MVP TNFRSF21 LEF1 MEF2A TUFT1
TCN1 HSPH1 PNMA8A C2CD2 PLCB1 IPO13 SNAI2 BLNK CAB39 KRT13 SLC38A1 MB TBC1D1 GPR137B DHRS2 NIBAN1 ANK2 MFAP3L CARD10 MARK4 PRAME FUCA1 MXRA5 LAMB3 TNFRSF10B
AGO3 TBC1D12 KIF5B HECA EPS8L2 CAMSAP2 PLBD1 OPTN TMCC1 FMO1 CYRIA VNN1 MT1F FBN2 SAT1 TWF2 SEC24A KLHL21 COTL1 TMT1A EHHADH IGF1R MAPK6 DYNLL1 SPRR1A
TMBIM1 ABCC5 KRT6B CALB1 KIF13B DYRK2 CDH1 HMOX1 CAPN3 BHLHE41 KLK5 TNNI2 BAG3 DNAJB2 HSPA4L F13A1 CST3 RASSF2 PPP2R3A KRT5 NT5E CYP1B1 SHOX2 PYGM ZBTB38
TLE5 IL1R2 VEGFA PCDH9 BIN1 PLEKHM2 TIMM13 HSPA2 APOL1 GPX7 COL16A1 ACSL1 SLC39A4 FTH1 PLEKHM1 FNTA CKM CEACAM8 TFF2 AKAP8 KLK6 PFKM A2M GADD45A TXNIP
SLC7A1 CDKN1B CTSH ACTN4 TP63 NOTCH1 FHL2 CYP27B1 CCN3 PLEC GYG1 PLXNB2 ANGPTL2 SEC62 ENO3 ACADVL SIRT2 MOSPD1 KRT15 TNNT1 SLC2A5 SERPINB2 CHD3 ERF MITF
DNAJC6 INHBE ZFAND3 PINK1 DUOX2 PHC2 ANXA4 LITAF MYL1 SDC4 SLC4A1 PEG10 EIF5B SERPINE1 SCG5 PGF TGFBR3 RABAC1 FCGRT SLC14A1 SIRPA PLLP BTG1 KLK7 UST

Gene set: SBNO2
strawberry notch homolog 2 (Drosophila).  (NCBI Entrez Gene Database, 22904)
Link: https://ncbi.nlm.nih.gov/gene/22904
